Organism: Homo sapiens
Source: Harmonizome dataset LINCS L1000 CMAP Signatures of Differentially Expressed Genes for Small Molecules
Set type: small molecule perturbation
Association: gene-small molecule associations by differential expression of gene following small molecule perturbation
Measurement: gene expression by L1000 assay

Increased expression (38):
XPNPEP1, TXNL4B, SFRP1, SCUBE2, DTL, AZGP1, XIST, HNRNPDL, CXCL2, TACSTD2, ZNF22, RFX5, PDCD4, UGDH, NQO1, CXCL8, MSX1, SFN, MME, SDC2, NT5DC2, ZBTB18, GOLGA8B, TNFRSF10B, TXNDC9,
UCP2, PLIN2, GOLGA8A, IGHM, SELENBP1, ADI1, ACSL5, FZD6, ADD3, PPIF, ID3, TMEM243, CCDC86

Decreased expression (45):
1060P11.3, ACTC1, AHNAK2, ALOX5AP, AMIGO2, ASS1, C1QA, C1QB, CDCA4, CHI3L1, CNN3, DAPK1, DDAH1, DDX3Y, EFEMP1, FADS1, FADS2, FOLR1, GADD45B, GPX3, HMGCS1, HSPA1A, IGFBP3, IGFBP5, IGKV4-1,
ITGB2, JUND, KYNU, LTBP2, NPTX2, PLCB3, PMP22, PXDN, RPS4Y1, SLC7A11, SPON1, SRC, TAOK3, TM4SF1, TNC, TNIP1, TPSB2, TRIM44, TYROBP, VSIG4

Gene list: BRD-A15415227_-666_A375_6.0_h_10.0_um
